# Gdf11 Odontogenic Dental Pulp GSE151435 1

Organism: Homo sapiens
Source: Enrichr library RNAseq Automatic GEO Signatures Human
Set type: genes differentially expressed between conditions of a GEO RNA-seq study

Up-regulated or higher (250):
PMAIP1, SLC39A8, PDPN, BGN, JDP2, PCSK5, INKA2, TNFRSF21, PLCB1, ATP6V1A, CYS1, PCDH1, PLEKHA6, CRABP2, IFI30, ZNF469, NTN1, PCDHAC2, TMEM176A, COL1A1, ASS1, FMNL1, TBC1D2, SEPTIN3, P4HA1,
PPIC, GLB1, LONP1, SLC31A1, NID1, NSG1, ADAMTS2, RTL5, PTGFRN, CCN4, FOXQ1, GLRX, RAB4B-EGLN2, PRKCE, COL27A1, SLC1A4, OGFRL1, ADAM12, TSPAN9, IGFBP5, MAF, MVD, NT5C2, PSAT1, TSPAN15,
COLEC10, AKAP6, SAA1, ENC1, EGFL7, CASP1, UCHL1, PLOD2, TRPA1, CPE, CBS, VSTM2L, WARS1, ALPL, ADAMTS14, LAMA4, ABCB1, IGFBP3, MLC1, COL3A1, CDK6, TSKU, PIK3R3, CHAC1, KLHL5,
LAMA2, ARHGAP42, MPZL1, GDF15, TIMP3, SEL1L3, TSNAX-DISC1, EFEMP1, AFAP1L2, NOMO2, COL5A1, P4HA2, UNC5B, CTC-435M10.3, FZD4, OXTR, ITGA11, SLC47A1, RAP2A, GFRA1, MAP2, LAMC1, RHOBTB1, WDR86, ADM2,
PCK2, RARRES2, AGT, KCNJ6, ADAMTS1, PENK, MCAM, PCDH18, HSPB8, ITGA2, ALDH1L2, COL4A2, GPC6, TENT5C, APOE, COL1A2, SEMA6D, TLCD4, WLS, BOC, ALPK2, LOXL2, LBP, SLIT3, EFNB1,
PLXNC1, PLA1A, SLC5A3, LIMCH1, BAK1, HMGCS1, TGFB2, GAS7, CDH6, CYP26B1, ELN, COL15A1, EHD3, SUSD2, ENTPD7, LAMB1, HS3ST1, ADAM19, KCNK12, IARS1, TYRO3, LBH, GALNT2, EPHB2, NEBL,
MLLT11, RP11-495P10.9, TAMALIN, DDIT4, ANGPT1, CCDC80, MCTP2, COL5A2, CKAP4, SLC6A9, NDN, CSF1, ITGA1, SLC1A5, RP11-613M10.8, CDKN2B, FIBIN, F3, VCAM1, CPXM1, CDKN1A, NABP1, OSGIN1, CHST15, TIMP4,
P3H1, SPON2, CCR1, ABCC3, GPRC5C, ITPR1, SLC12A7, STK32B, ACSL1, TTYH3, NID2, CYTL1, EMID1, CASK, SLC52A2, SULF2, IQGAP2, NXPH4, WI2-1896O14.1, AFF3, AKR1C1, SPARC, SLC22A15, PDZRN4, LTK,
CXCL12, SERPINH1, COL14A1, EXT2, IL7R, DENND2A, TAP1, IGDCC4, PHGDH, TMEM164, IFNGR1, PAPPA, DYSF, PI15, COL4A1, ASNS, ST6GAL1, MYDGF, CPZ, SLC7A11, BMP2, PPM1E, GFOD1, GLIPR2, RFLNB,
ADAMTS12, APOL1, C1QL1, TRIM16, TMED9, FMOD, EGFL6, TUBB2B, TMEM176B, PLAU, MMP1, KYNU, CBLN2, FOXC1, PLOD1, TENT5A, GVINP1, CXCL14, ANGPT4, DIO2, ADAMTS9, P3H2, CX3CL1, KCTD15, NOMO1

Down-regulated or lower (250):
ABAT, ABCA6, ABCA8, ACY1, ADH1B, AGAP2, ALDH6A1, ALKBH6, ANKRD13A, AOX1, APCDD1, APPL2, AQP1, ARL2, ATF7IP, B3GALT4, BBLN, BCAS3, BCKDHA, BMP6, BORA, BRD8, BTG1, BUB1, C11orf68,
C14orf93, CALCOCO1, CALHM2, CAMK2N1, CARF, CAST, CBLN3, CCBE1, CCDC106, CCNB2, CD164, CD68, CDC42EP3, CDCA3, CDKN2C, CENPE, CEP68, CFAP68, CFB, CIMAP1B, CIT, CKAP2, CLEC11A, CLK1, CORIN,
COX7B, CPM, CPPED1, CTSF, CUL4B, CYB5D2, CYB5R3, DCK, DCN, DEPP1, DHRS3, DMKN, DNALI1, DPYD, ECM1, EFNB2, EGR1, ELK3, EMP2, ERMAP, EYA2, FAM107B, FAM3C, FAXDC2, FBLN1,
FBLN7, FBXO32, FCHO2, FGF5, FNDC4, FOXC2, FOXP1, FXR1, GCNT1, GDF11, GDF5, GDNF, GEMIN6, GPM6B, HAPLN1, HCFC1R1, HGH1, HJURP, HMGA1, HMGB2, HMMR, HSD17B11, HSD3B7, ID1, ID3,
IGFBP2, IGFBP6, IRF2, IRF9, JAM2, JUP, KCNIP3, KCNK2, KCTD12, KIF15, KIF20A, KIF22, KIRREL3, KISS1, KNSTRN, LDLRAD3, LEPR, LIAS, LMCD1, LMO7, LRRC2, LRRN4CL, MAB21L2, MACROD1, MAMSTR,
MFGE8, MIS18BP1, MKX, MOK, MRPS27, MT1E, MT1L, MT2A, MTA3, NBL1, NEK2, NEURL1, NHSL1, NOA1, NPDC1, NPR3, NR1D1, NR1D2, NRM, NTNG1, NUF2, NUSAP1, OXCT1, PAFAH2, PARN,
PARP3, PCGF5, PHYHD1, PIGT, PIK3IP1, PITPNC1, PKIA, PKIG, PNPLA2, PNPO, POLR3G, PPP1R13L, PRC1, PRDM8, PRELP, PRR3, PRRX1, PRSS12, PTER, PTGER2, PTGIS, PTMA, PTN, PTTG1, RAB11FIP4,
RAB12, RAB5C, RAMP1, RASL11A, RCAN2, REEP2, RNASE4, RNF103, RNF208, RP11-73M18.2, RPL23AP42, RPL36A, RPS15, RTN2, RWDD4, S100A13, SAMHD1, SATB1, SAV1, SCG5, SELENBP1, SERPING1, SH3BGRL, SHC4, SKA3,
SLC14A1, SLC29A1, SLC2A4RG, SLC7A8, SMAP1, SNAP25, SOX11, SPA17, SPRY2, SSB, STING1, STMN1, STX7, SULF1, SVIP, SYCP2, SYNGR3, TCEAL1, TCEAL3, TCEAL4, TIMP1, TJP2, TMEM119, TMEM132D, TMEM198B,
TMEM200A, TMEM35A, TMEM71, TMT1A, TOB2, TOMM34, TOX, TPX2, TSLIG2, TTK, TUBG2, TVP23C-CDRT4, TWIST2, UBALD2, UBR7, USP53, VEGFB, VIT, WDTC1, YPEL3, ZDHHC12, ZFP36, ZMAT1, ZMYND8, ZNF34

Study: GSE151435
